Gene list: Gemfibrozil_NCI-H2347
Species: Homo sapiens
Database: Harmonizome dataset Tahoe Therapeutics Tahoe 100M Perturbation Atlas
Description: Gemfibrozil perturbation in NCI-H2347 cell line (Tahoe Therapeutics)
Set type: drug perturbation
Association: gene-drug perturbation associations by differential expression of gene following drug perturbation
Measurement: gene expression by RNA-seq

Increased expression (100):
- HSP90B1 (heat shock protein 90 beta family member 1)
- ITGA2 (integrin subunit alpha 2)
- HSP90AB1 (heat shock protein 90 alpha family class B member 1)
- SAMD4A (sterile alpha motif domain containing 4A)
- HSPA5 (heat shock protein family A (Hsp70) member 5)
- WSB1 (WD repeat and SOCS box containing 1)
- APLP2 (amyloid beta precursor like protein 2)
- PPP1R15A (protein phosphatase 1 regulatory subunit 15A)
- SDC4 (syndecan 4)
- ZSWIM6 (zinc finger SWIM-type containing 6)
- LAMB3 (laminin subunit beta 3)
- ABL2 (ABL proto-oncogene 2, non-receptor tyrosine kinase)
- LMO7 (LIM domain 7)
- HMGB2 (high mobility group box 2)
- CANX (calnexin)
- PLOD2 (procollagen-lysine,2-oxoglutarate 5-dioxygenase 2)
- VEGFA (vascular endothelial growth factor A)
- GBE1 (1,4-alpha-glucan branching enzyme 1)
- CALR (calreticulin)
- ACTG1 (actin gamma 1)
- BRD2 (bromodomain containing 2)
- GRB10 (growth factor receptor bound protein 10)
- SEC31A (SEC31 homolog A, COPII component)
- DSCAM (DS cell adhesion molecule)
- IFI16 (interferon gamma inducible protein 16)
- GOLGB1 (golgin B1)
- EXT1 (exostosin glycosyltransferase 1)
- EFNA5 (ephrin A5)
- HNRNPA2B1 (heterogeneous nuclear ribonucleoprotein A2/B1)
- TMF1 (TATA element modulatory factor 1)
- DUSP6 (dual specificity phosphatase 6)
- DNAJC5 (DnaJ heat shock protein family (Hsp40) member C5)
- ENO1 (enolase 1)
- PARP14 (poly(ADP-ribose) polymerase family member 14)
- ARL6IP1 (ARL6 interacting reticulophagy regulator 1)
- TMEM263 (transmembrane protein 263)
- TM4SF1 (transmembrane 4 L six family member 1)
- CTNND1 (catenin delta 1)
- RABGEF1 (RAB guanine nucleotide exchange factor 1)
- DYNC1H1 (dynein cytoplasmic 1 heavy chain 1)
- AKAP13 (A-kinase anchoring protein 13)
- FNIP1 (folliculin interacting protein 1)
- MACF1 (microtubule actin crosslinking factor 1)
- DDX3X (DEAD-box helicase 3 X-linked)
- PTMA (prothymosin alpha)
- HNRNPH1 (heterogeneous nuclear ribonucleoprotein H1)
- HSP90AA1 (heat shock protein 90 alpha family class A member 1)
- ATP1B1 (ATPase Na+/K+ transporting subunit beta 1)
- RBM39 (RNA binding motif protein 39)
- IFRD1 (interferon related developmental regulator 1)
- BLZF1 (basic leucine zipper nuclear factor 1)
- DSPP (dentin sialophosphoprotein)
- IGF2BP2 (insulin like growth factor 2 mRNA binding protein 2)
- INTS6 (integrator complex subunit 6)
- RAD21 (RAD21 cohesin complex component)
- RIGI (RNA sensor RIG-I)
- VGLL3 (vestigial like family member 3)
- TTC3 (tetratricopeptide repeat domain 3)
- VCL (vinculin)
- WWTR1 (WW domain containing transcription regulator 1)
- BDP1 (BDP1 general transcription factor IIIB subunit)
- UBC (ubiquitin C)
- TNFRSF10B (TNF receptor superfamily member 10b)
- OGA (O-GlcNAcase)
- TPT1 (tumor protein, translationally-controlled 1)
- SGMS2 (sphingomyelin synthase 2)
- KDM3A (lysine demethylase 3A)
- NAP1L1 (nucleosome assembly protein 1 like 1)
- RBM25 (RNA binding motif protein 25)
- TPR (translocated promoter region, nuclear basket protein)
- IQGAP1 (IQ motif containing GTPase activating protein 1)
- ENO2 (enolase 2)
- ZFC3H1 (zinc finger C3H1-type containing)
- AFF1 (ALF transcription elongation factor 1)
- EIF3A (eukaryotic translation initiation factor 3 subunit A)
- MDM2 (MDM2 proto-oncogene)
- ARIH1 (ariadne RBR E3 ubiquitin protein ligase 1)
- CSDE1 (cold shock domain containing E1)
- EZR (ezrin)
- INPP4B (inositol polyphosphate-4-phosphatase type II B)
- SERPINB1 (serpin family B member 1)
- HDAC9 (histone deacetylase 9)
- PALLD (palladin, cytoskeletal associated protein)
- LDHA (lactate dehydrogenase A)
- BZW1 (basic leucine zipper and W2 domains 1)
- CENPE (centromere protein E)
- MED13 (mediator complex subunit 13)
- MX1 (MX dynamin like GTPase 1)
- CD55 (CD55 molecule (Cromer blood group))
- HLA-E (major histocompatibility complex, class I, E)
- CD44 (CD44 molecule (IN blood group))
- MORF4L2 (mortality factor 4 like 2)
- HNRNPU (heterogeneous nuclear ribonucleoprotein U)
- SEC22A (SEC22 homolog A, vesicle trafficking protein)
- PPP1R12A (protein phosphatase 1 regulatory subunit 12A)
- TOP1 (DNA topoisomerase I)
- CTTN (cortactin)
- PGBD5 (piggyBac transposable element derived 5)
- RSRC2 (arginine and serine rich coiled-coil 2)
- MCTP2 (multiple C2 and transmembrane domain containing 2)

Decreased expression (100):
- FN1 (fibronectin 1)
- GAPDH (glyceraldehyde-3-phosphate dehydrogenase)
- TMSB10 (thymosin beta 10)
- RPS6 (ribosomal protein S6)
- S100A6 (S100 calcium binding protein A6)
- NDRG1 (N-myc downstream regulated 1)
- FTH1 (ferritin heavy chain 1)
- POTEF (POTE ankyrin domain family member F)
- IFI27 (interferon alpha inducible protein 27)
- RPL35A (ribosomal protein L35a)
- RPLP1 (ribosomal protein lateral stalk subunit P1)
- IGFBP3 (insulin like growth factor binding protein 3)
- RPS19 (ribosomal protein S19)
- TMSB4X (thymosin beta 4 X-linked)
- KRT7 (keratin 7)
- ISG15 (ISG15 ubiquitin like modifier)
- RPLP2 (ribosomal protein lateral stalk subunit P2)
- HMGA1 (high mobility group AT-hook 1)
- RPL11 (ribosomal protein L11)
- RPL19 (ribosomal protein L19)
- RPL34 (ribosomal protein L34)
- ERO1A (endoplasmic reticulum oxidoreductase 1 alpha)
- RPL23 (ribosomal protein L23)
- EEF1A1 (eukaryotic translation elongation factor 1 alpha 1)
- YWHAZ (tyrosine 3-monooxygenase/tryptophan 5-monooxygenase activation protein zeta)
- S100A10 (S100 calcium binding protein A10)
- PPDPF (pancreatic progenitor cell differentiation and proliferation factor)
- RPS23 (ribosomal protein S23)
- LPP (LIM domain containing preferred translocation partner in lipoma)
- RPL5 (ribosomal protein L5)
- RPS14 (ribosomal protein S14)
- TFG (trafficking from ER to golgi regulator)
- RPL8 (ribosomal protein L8)
- RPS21 (ribosomal protein S21)
- RPL32 (ribosomal protein L32)
- SLC38A1 (solute carrier family 38 member 1)
- GPX4 (glutathione peroxidase 4)
- MDK (midkine)
- RPL17-C18orf32 (RPL17-C18orf32 readthrough)
- CSTB (cystatin B)
- HSPB1 (heat shock protein family B (small) member 1)
- LOC112694756 (uncharaterized LOC112694756)
- GNAS (GNAS complex locus)
- ELF3 (E74 like ETS transcription factor 3)
- RPL12 (ribosomal protein L12)
- UGCG (UDP-glucose ceramide glucosyltransferase)
- FAM3C (FAM3 metabolism regulating signaling molecule C)
- RPL36 (ribosomal protein L36)
- COX7C (cytochrome c oxidase subunit 7C)
- ANXA5 (annexin A5)
- RPS16 (ribosomal protein S16)
- P4HB (prolyl 4-hydroxylase subunit beta)
- YBX1 (Y-box binding protein 1)
- MATR3 (matrin 3)
- RPL36A (ribosomal protein L36a)
- DSTN (destrin, actin depolymerizing factor)
- NRIP1 (nuclear receptor interacting protein 1)
- FUT8 (fucosyltransferase 8)
- RPL27A (ribosomal protein L27a)
- RHOA (ras homolog family member A)
- SLMAP (sarcolemma associated protein)
- LY6E (lymphocyte antigen 6 family member E)
- SPINT2 (serine peptidase inhibitor, Kunitz type 2)
- GOLGA4 (golgin A4)
- PGK1 (phosphoglycerate kinase 1)
- HNRNPDL (heterogeneous nuclear ribonucleoprotein D like)
- SRPK2 (SRSF protein kinase 2)
- NPEPPS (aminopeptidase puromycin sensitive)
- RPL28 (ribosomal protein L28)
- RPS2 (ribosomal protein S2)
- LGALS3 (galectin 3)
- CNBP (CCHC-type zinc finger nucleic acid binding protein)
- ADAM9 (ADAM metallopeptidase domain 9)
- RPS25 (ribosomal protein S25)
- RPL15 (ribosomal protein L15)
- LMNA (lamin A/C)
- NDFIP1 (Nedd4 family interacting protein 1)
- KRT18 (keratin 18)
- CCND1 (cyclin D1)
- ASTN2 (astrotactin 2)
- ADAR (adenosine deaminase RNA specific)
- RPS11 (ribosomal protein S11)
- DHX9 (DExH-box helicase 9)
- HNRNPD (heterogeneous nuclear ribonucleoprotein D)
- CTNNB1 (catenin beta 1)
- SETD5 (SET domain containing 5)
- RPL3 (ribosomal protein L3)
- TRAM1 (translocation associated membrane protein 1)
- GPRC5A (G protein-coupled receptor class C group 5 member A)
- KRT19 (keratin 19)
- GRB2 (growth factor receptor bound protein 2)
- RPS27 (ribosomal protein S27)
- RPL35 (ribosomal protein L35)
- F3 (coagulation factor III, tissue factor)
- RPS5 (ribosomal protein S5)
- WAC (WW domain containing adaptor with coiled-coil)
- MSMO1 (methylsterol monooxygenase 1)
- PDIA3 (protein disulfide isomerase family A member 3)
- PTP4A2 (protein tyrosine phosphatase 4A2)
- HMGN2 (high mobility group nucleosomal binding domain 2)
